Organism: Homo sapiens
Source: Enrichr library RNAseq Automatic GEO Signatures Human
Set type: genes differentially expressed between conditions of a GEO RNA-seq study

Up-regulated or higher (250):
A2ML1, ABTB3, AC010970.2, AC127070.1, AC254944.1, ACKR3, ADAMTS17, ADAMTS2, ADIPOQ, AMER1, ANKRD34A, ANXA6, ANXA8, ANXA8L1, AOC1, APLN, AQP1, ARB2BP, ARHGAP31, ATP6V0A4, BEND3, C3, C3AR1, CA2, CACNA1H,
CALHM1, CAND2, CCM2L, CCND1, CCNE1, CD79A, CD82, CD83, CDC25A, CDC50B, CDCP1, CDH16, CDSN, CHI3L2, CHST15, CIITA, CLDN23, CMPK2, COL4A6, COL6A1, COXFA4L3, CRB2, CSF1, CSF2RB, CTD-2331H12.8,
CTD-3138B18.4, CXorf49, CXorf49B, CYGB, CYTH4, DAAM2, DCLRE1B, DDI2, DGCR8, DIO2, DPYSL3, DUSP3, DUSP4, DYNLT4, ECM1, EDARADD, EDN2, EFNB1, EML1, ESPN, ESPNL, ETV7, EVC, FABP5P7, FAM20C,
FAM25BP, FAM25C, FAM25G, FBLN1, FEN1, FGFR1, FLVCR2, FOXJ1, FZD7, GGT5, GINS3, GJA5, GJB2, GLDC, GPR68, GPX3, GRAMD2A, GRHL3, H2AC20, HASPIN, HES2, HHIPL2, HLA-DRB1, HOXA7, HSD11B1,
HSPB8, IFI27, IFI6, IGHVII-20-3, IGSF3, IL1R2, IL22RA1, IL32, INHBB, ITGB2, IVL, KCNK3, KCNMA1, KDELR3, KIAA1755, KRT16, KRT8P36, LAMC2, LAMP3, LGALS2, LGALS4, LGALS9B, LIPG, LRAT, LRIG1,
LRRN4, LRRN4CL, LY6D, MAB21L4, MAL, MARS2, MCIDAS, MFSD2A, MICAL2, MLEC, MMP7, MN1, MPP4, MTRNR2L1, MTRNR2L10, MTRNR2L11, MTRNR2L12, MTRNR2L4, MTRNR2L6, MTRNR2L8, MX1, MX2, MYO7A, NCF2, NCOA5,
NES, NFE2, NGFR, NIM1K, NKX3-1, NNAT, NRSN1, NSG1, NUAK1, NUDT11, OAS2, OAS3, OR7E62P, OR7E83P, ORC1, P2RY2, P4HA2, PADI3, PCDH12, PCDHB5, PCDHGB2, PDZK1IP1, PEX11G, PITX1, PLA2G2F,
PLA2G7, PLCG2, PMS2P4, PODXL, POMK, PPAN-P2RY11, PPEF2, PPP1R14C, PTHLH, QPCT, RAD51L3-RFFL, RASGEF1C, RASSF4, RDH5, RHPN2, RNF222, RNF4, RP11-181C21.4, RP11-438J1.1, RP11-45M22.4, RP11-613M10.8, RP11-64B16.2, RP11-80H18.3, RRAD, S100A9,
S1PR3, SACK1A, SBK2, SBK3, SBSN, SCN2B, SCN5A, SCNN1D, SCNN1G, SDC3, SERPINE2, SFRP1, SH3BP4, SLC15A3, SLC22A1, SLC28A3, SLC6A6, SRGN, ST3GAL1, STARD7, STYXL2, SULF2, SUMO2P1, SYT13, TBX3,
TFPI2, TGFBRAP1, TMEM42, TNFRSF1B, TNFRSF9, TNS4, TRAF1, TRIM25, TRIM29, TTC9, UHRF1, ULBP2, UPK1B, URB2, VDR, VNN1, VWF, WNT4, XDH, XKR7, XYLT1, ZBP1, ZMYND15, ZNF702P, ZSCAN5A

Down-regulated or lower (250):
AB019441.29 AC002398.9 AC125232.1 AC234582.1 ADAMTS10 ADAMTS7P4 AGBL2 AIFM3 AL358852.1 AL365181.1 ALDH3B2 AMIGO3 AMZ2P1 ANKRD1 AP000275.65 AR ARID3A ARL14EPL ARPC4-TTLL3 ATF3 B3GNT4 B3GNT8 BAIAP2L2 BANP BARX2
BBC3 BCL6 BGN BP-21201H5.1 BRSK2 BTF3 BTG2 C12orf60 C17orf107 C1QTNF12 C1QTNF3-AMACR CALY CATSPERG CCDC34 CCDC74B CCN1 CCN2 CCN5 CCR3 CD177 CD22 CEL CERS1 CFAP210 CFAP53
CGB2 CH17-258A22.4 CLDN16 CRIP1 CROCC CTAGE15 CTB-134H23.3 CTB-60B18.10 CTB-60B18.17 CTC-559E9.6 CTD-2287O16.1 CTD-2369P2.10 CXCL2 DBP DDIT3 DET1 DNAH3 DUSP1 ECEL1P2 EDN1 EFNA2 EGR1 ELAPOR1 ELFN1 ENTPD8
EPDR1 EPOR EXD3 F8A3 FAM171A2 FANK1 FGD3 FOS FOSB FOXO6 FOXQ1 FRS3 FXYD7 GADD45A GARIN2 GDF15 GPAA1P1 GRB7 GRIN2C GSTA4 HIF3A HOXC11 HRK HVCN1 ID1
IER2 IGDCC3 IL21R IL6 INHBE INPP5D ISL2 JMJD7-PLA2G4B KB-226F1.4 KCTD7 KIF17 KLHDC8B KMT5C KRT10 KRT13 LIME1 LINC02210 LLNLF-173C4.2 LLNLF-176F2.1 LRRC26 LRRC27 LRRC36 LTBP3 LTC4S LURAP1L
LYPLAL1 MAGED4 MAP3K7CL MEF2B MIR9-1HG MMRN2 MSH5 MST1 MTCO1P40 MXRA8 MYC NFATC4 NME7 NOXA1 NPIPA8 NPIPB9 NPIPP1 NRG1 NSUN5P2 NYAP1 ONECUT3 OPRL1 OR2T32P OR7E14P ORAI3
PBX4 PCED1B PCOLCE PHF21B PHLDA1 PHYHD1 PIANP PIF1 PIK3IP1 PLA2G10 PLAAT2 PLEKHH3 POU2F3 PRH1-PRR4 PROCA1 PRR16 PRR36 PRR5-ARHGAP8 PSCA PTK6 PVRIG R3HDM2 RAB26 RAB3A RBBP8NL
RCN3 RGS7 RHBDL1 RNF208 RNF214 ROCK1P1 RORC RP11-111F5.5 RP11-125H8.1 RP11-1415C14.3 RP11-266L9.4 RP11-298I3.5 RP11-34P13.15 RP11-456P18.2 RP11-466H18.1 RP11-542C16.2 RP11-572P18.1 RP11-762I7.5 RP11-927P21.4 RP4-777O23.3 RP5-882O7.1 RPL13AP20 RPL32P29 RPL7 RPS3AP26
SAMD11 SCN1B SCX SH2B2 SHE SIM2 SIX5 SLC16A14 SLC25A1P5 SLC25A42 SLC29A2 SLC29A3 SLC4A5 SLC67A1 SLC9A3 SLC9B1 SOWAHD SPACA9 SPACDR SPEG SUSD3 TACC2 TBC1D27P TBPL2 TGFBR3L
TLCD5 TMEM178A TMEM191C TMEM8B TNFSF18 TRIM17 TSC22D3 TSSK6 UCN UGT1A8 UPK3B UPK3BL1 WTIP YJU2B YPEL1 YPEL3 ZBTB45P1 ZC3H12A ZEB1 ZFP36 ZFYVE28 ZNF311 ZNF467 ZNF599 ZNF610

Gene set: Arid3A Arid3B Regulated Genes GSE129082 3
Study: GSE129082
